Organism: Mus musculus
Source: Enrichr library RummaGEO DrugPerturbations 2025
Set type: genes differentially expressed after treatment with a drug or compound
Resource: https://rummageo.com/

Up-regulated or higher (5):
Ddx3x, EIF2S3, Kdm5c, Kdm6a, Tacr1

Gene set: GSE134636 2 V 1 DIELDRIN MOUSE
Study: GSE134636
